# PDE7A

Organism: Homo sapiens
Source: Harmonizome dataset LINCS L1000 CMAP CRISPR Knockout Consensus Signatures
Set type: gene perturbation
Association: gene-gene associations by differential expression of gene A following perturbation of gene B
Measurement: gene expression by L1000 assay

phosphodiesterase 7A. The protein encoded by this gene belongs to the cyclic nucleotide phosphodiesterase (PDE) family, and PDE7 subfamily. This PDE hydrolyzes the second messenger, cAMP, which is a regulator and mediator of a number of cellular responses to extracellular signals. Thus, by regulating the cellular concentration of cAMP, this protein plays a key role in many important physiological processes. Alternatively spliced transcript variants encoding different isoforms have been described for this gene. [provided by RefSeq, Jul 2011] (NCBI Entrez Gene Database, 5150)

Increased expression (249):
SFRP1 NR2F1 FCGBP PDGFD LMO2 PLAT CANT1 PROM1 GRIA2 NID1 ALDH1A2 EIF1AY SRGN NPTX2 NACC2 ID4 TMEM158 PCK1 ISYNA1 OLFM4 DIRAS3 CSGALNACT1 NES SLC4A4 TRIB2
KANK2 TM4SF1 IGFBP5 XK KDM5D ARID4A VCL CDC42EP3 AZGP1 ICMT TSPAN7 HAT1 RNPS1 CFI PEG3 CHI3L1 CSRP3 SLC25A37 CNN3 TNS3 CYP1B1 MEIS2 ZFP36L1 SPRY1 DCUN1D4
PBX1 LEPR GALNT10 ZNF217 HEATR1 MECOM XPO7 LGR5 PTPRE ANPEP WT1 MTMR11 MATN2 MAGEA3 CD93 PID1 PTP4A3 ZMIZ1 CPQ IRAK1 PDGFRA TAL1 PNMA8A MFHAS1 HHEX
GALC NDNF NTRK2 DCHS1 MSN DDX3Y GREB1 SPRY4 BCAT2 COL14A1 WFS1 LAMA4 EPB41L1 PTN PLSCR4 KIAA0232 TGFB1I1 GPRASP1 ABCG2 NT5E OLFML3 HSD17B11 SLC5A6 RPS4Y1 TBX3
COL3A1 GATM RARRES1 A2M SLC23A2 FJX1 SLC16A5 DPYD TMEM164 LAMC1 PRC1 EDN3 HEPH SOX11 CSRP1 APLP2 MAGI2 FABP1 ADGRL2 IGF1 ADGRL3 HOXA5 SLCO1B3 STEAP3 PFKM
DLG5 RNASE2 PCGF2 NFE2 F3 PTPRN2 LRIG1 SETBP1 SLC25A15 SFRP4 MAST2 XYLT1 CX3CR1 GCLM FAM168B ALOX5AP MAP3K5 CLGN VCAN TCTA RAI14 LGALS1 MPPED2 MSANTD2 CLIP3
SSPN CIAPIN1 PGAP1 IFT57 RHOBTB3 GOLM1 C7 CCR2 TPPP3 LRP1 ZSCAN18 ZNF532 MACF1 MCM6 SOX9 CBX5 RGS5 SUPV3L1 EMP3 NME4 SEMA5A STON1 WWTR1 FBLN1 TMEM255A
SAMSN1 TMEM109 GTF3C1 FRZB ZCCHC24 CHN2 DVL3 ZNF512B MGP ITGB2 KIF20A LAMB1 B4GALT5 PDLIM7 SUB1 LSM5 WLS PITX3 CD302 DHRS11 NIPSNAP2 RAI2 CKAP4 PRAME SLC26A2
OGN ARHGAP6 MCFD2 UBR7 ABCA8 CYP4B1 SLC35E2B ERLIN2 FBXO21 NEK2 SLC2A3 GAP43 SRRM2 NLGN4X BSCL2 RAP1GAP TGOLN2 CD320 GNG11 CAND2 SCGB1D2 PDGFC ACSL5 ELP1 PDZD2
THAP12 KCNK3 UNC119B MLEC NOVA1 PTCH1 HMBS ENTREP3 SCARA3 PLPP3 MANSC1 ORC1 PRKCI COQ9 DPYSL3 EGFR HGSNAT CERK KANK1 LRP8 LDOC1 PRKDC LRRC17 NELL1

Decreased expression (250):
CXCL13, TUBB2A, DSP, ADM, AQP3, GCH1, PDE4DIP, PUF60, MCOLN1, S100A10, ATF3, KLF6, CRYAB, NVL, KMO, MNAT1, ISG20, RNF167, RRAS2, TPD52, ATF7IP, RAB9A, CTSV, LCK, SLC31A2,
HSPA1A, BIK, DIPK1A, IFI27, PTPRCAP, DNAJB1, ALOX15B, NRN1, HPRT1, C2CD5, GLRX, H2AC6, NPIPB3, MYO1B, SIRT3, SELL, ZNF451, UGP2, POPDC3, HOXC6, CYB5A, SLC25A46, DNAJC15, KRT7, ZNF195,
SNHG32, CLDN7, CASP7, UPP1, SCEL, IRF7, HSPB1, KYNU, CDKN1A, CSTA, TARP, CKS2, CD3D, ETNPPL, FGF13, RHOB, ESRP1, RETREG1, LAMB3, SHTN1, PSMA7, S100P, GZMK, CRCT1, KLF4,
YBX3, COMP, CHIC2, SNX11, DERA, PKP1, ABCA12, ADA, MCL1, GNAS, FN1, PLAAT3, OFD1, PXDC1, CAPN3, ARL6IP5, CCL18, CGRRF1, PWP1, G3BP1, CORO1C, CXCL2, CD79A, BAMBI, IFITM1,
CXCL9, COCH, CALML5, CD19, AHCY, PMP22, MAP1LC3B, NSA2, BPHL, GMDS, MREG, RASGRP1, SPOCK1, RNH1, BEX4, MAP7, SH3BGR, ALDH2, PSMA6, AMIGO2, STX7, BTG1, NUAK1, BANF1, SLC38A2,
KLF9, FOXC1, VASH2, DKK1, CCR7, DDIT3, STOM, CLEC3B, ABHD4, ASPH, MCM2, PERP, ANXA2P2, CADM1, PAX5, MPHOSPH8, EPS8L2, EVI2A, SERPINB5, EAF2, FOXG1, HTRA1, HSPH1, MS4A1, IKZF1,
SIGIRR, SIX1, PAPSS2, CD79B, ATP6V1G1, BAG3, CD72, SWAP70, PALLD, AVPI1, KRT5, QPCT, CSRP2, ETNK1, KLHL24, CCN5, OPN3, PSMB4, ZNF281, CD9, CCL8, KRCC1, MICB, VDAC1, ZBTB35,
GPR137B, LRRC1, ATG101, CTSC, TXNIP, INTS6, EIF2S3, ARMCX1, EGR1, TBC1D8, TFDP2, MICA, CHMP5, CCL19, NRBF2, H2BC5, DCLK1, GSTZ1, CA8, PTHLH, IL32, PKIG, DNMT3B, NNMT, RND1,
CDK2AP2, LAMA3, ATP6V1H, SSR3, SPIB, PPP1R15A, ERGIC2, ISG15, DMTF1, GOLGA7, DDIT4, UCHL3, EEF1D, TJP2, LTF, CLMN, SPOCK2, SYT1, RPS27L, C21orf91, HOMER3, PGGHG, KDSR, NCK1, HTATIP2,
MMP1, SUGCT, POLDIP2, HINT1, YPEL5, C1QBP, EFHD1, CST1, TSC22D3, KDM6A, GZMA, KRT6A, GTF2H2B, NDUFA7, ATOX1, PDP1, USP18, DCLRE1C, GPRC5A, AKAP9, DNAJC1, SH3YL1, HOOK2, CD58, PSEN1

Link: https://ncbi.nlm.nih.gov/gene/5150
